# Quinidine

Organism: Homo sapiens
Source: Enrichr library Proteomics Drug Atlas 2023
Set type: proteins whose abundance changes after treatment with a compound
Resource: https://www.nature.com/articles/s41587-022-01539-0

Up-regulated or higher (145):
ABCC2 ACO2 ADSS1 AGPAT3 APOB ARF3 ARF4 ARL15 ASTE1 ATF1 AUNIP AZIN1 BAK1 CALM2 CBY1 CCNDBP1 CD63 CD81 CELSR1 CELSR3 CEP44 CEP57 CERS6 CISD1 CLDN7
CLPTM1L CMC1 CMC4 CNOT6 COMMD6 CTNND2 CYB5B CYP4V2 DDX11 DEAF1 DPH6 ELF2 ENPP5 ENTPD7 EPHX1 F13A1 FAR1 FBLL1 FRY FTH1 FTL FUCA1 G2E3 GCLM GCNT1
GIPC1 GLB1L2 H1-2 H1-4 H1-5 HMOX1 HNRNPR INTS5 ITGB1 KLK6 KLK7 LMBRD1 LRRC49 LSM5 MED10 MGA MIEN1 MINPP1 MLF1 MOCS1 MRPL35 MTRES1 MTX2 MYH6 MYZAP
NACA NBEA NCOA4 NDUFC2 NFIX NFKBIE NLGN2 NRM NUDT6 OCIAD2 ONECUT3 ORC4 OTUD6B PAFAH1B1 PCBP4 PIGG PKM PLAU POLR2H PRKAG2 PUM2 RAB30 RALGPS2 RAP1B RELT
REST RPL22L1 RPLP0 RPS13 RPS6KA2 SAYSD1 SCAI SCARB1 SCARB2 SERPINE1 SEZ6L2 SGMS1 SIDT2 SLC1A4 SLC25A44 SLC33A1 SLC35A4 SLC7A11 SLFN5 SNAP91 SNX18 TAF2 TAMM41 TBP TCEA2
TM7SF2 TMBIM6 TMEM168 TMEM259 TNFRSF10D TNFRSF21 TOR2A TRIM23 TRMO TSPAN3 WDFY1 WDR26 ZC3H6 ZCCHC10 ZNF337 ZNF544 ZNF652 ZNF669 ZNF791 ZNF91

Down-regulated or lower (145):
ABCA3, ACTB, ACTR1B, ADIRF, ALAS1, ALKBH7, ANKRD12, ANKRD36, ARG2, ASDURF, BAIAP3, BORA, BRD8, CACNB3, CAND2, CASKIN1, CASP10, CDC42SE2, CDCA3, CDKN1B, CHST3, CNBP, CNTNAP1, COA5, COL14A1,
COX16, COX5B, COX7A2, COX7A2L, COXFA4, CPEB3, CYP1A1, DBNL, DCHS1, DDX46, DENND5A, DGKQ, DMWD, DNAJC6, DPP4, DST, EED, EIF3C, ENPP4, ENSA, FABP5, FAM171A1, FAM20C, FRS2, GGT1,
GON7, GPRC5A, GPRC5B, HLA-B, HSBP1, HSPE1, IRAK2, IREB2, ITGB5, JRK, KBTBD4, KDF1, KGD4, KMT2C, KPTN, LAMA2, LRRC45, LSM1, LZTS1, MAFF, MARCKS, MBIP, MBP, MDK, MICA,
MICOS10, MISP3, MRPL52, MYO15B, NCKAP1L, NDFIP2, NEMP1, NIPA2, NME6, NOLC1, NR1D2, NR4A2, OGFOD2, OMA1, PET100, PFDN1, PFDN6, PHPT1, PI4KA, PIEZO2, PNKD, PPP1R2, RABGGTB, RAMAC, RMI2,
RNF126, RPGR, SEMA4B, SETD9, SGTB, SNAP29, SS18, STARD7, STMN1, STYK1, SUPT7L, SYNE4, TBC1D14, TC2N, TCF19, TFR2, TGOLN2, THAP11, THAP9, THEMIS2, TIMM10, TIMM10B, TMEM184A, TMSB10, TP53,
TP53I3, TPM3, TRIB1, TSC22D2, TUB, TYRO3, UBE2L6, VAMP8, VWA1, YPEL5, ZFP37, ZMAT3, ZNF146, ZNF174, ZNF414, ZNF428, ZNF511, ZNF561, ZNF653, ZYX
